LJP008 A375 24H-(+)-JQ1-10
Homo sapiens, Enrichr library LINCS L1000 Chem Pert

Set type: genes differentially expressed after treatment with a drug or compound
Resource: https://clue.io/

Up-regulated or higher (136):
AGTPBP1, AKAP13, AKR7A2, AKR7A3, ALDH2, ALDH7A1, ALDOC, ASMTL, ASS1, ATF3, ATP2B1, BBLN, BIK, BNIP3, BNIP3L, BTG1, C14orf132, CALCA, CALM1, CAMK2N1, CCDC85B, CCDC92, CD24, CD55, CDH11,
CDH17, CDKN1A, CH25H, CIRBP, COL14A1, CRIP2, CTH, CYB5A, DDIT4, DMBT1, DST, DUSP1, DUSP10, DUSP5, ENPP1, ENPP4, EPHA3, EZR, FLRT2, FOSB, FZD7, GADD45B, GALC, GM2A, GPX2,
H1-2, H2AC6, H2AZ2, H2BC12, H2BC12L, H2BC4, H2BC5, H2BC6, H2BC7, H2BC9, H3C10, HEPH, HSPA1A, HSPA6, ID2, IDS, IFI44L, IFI6, IL1RN, ISG15, ITGA6, JUND, KDM3A, KIF5C, LAMP5,
LGALS4, LGMN, MAN1A1, MARCKSL1, MID1IP1, MMP1, MYO1B, MYO6, NCAM1, NDRG1, NQO1, NR4A3, PAPSS1, PBX3, PEG10, PEG3, PLCB3, PLCG2, PPP3CA, PRKAR1A, PRSS3, PTCH1, PTGS1, PTP4A1, RAP2A,
RARRES1, RBP1, RCOR1, RGS13, RHOB, RIOK3, RRAD, RRAGD, RUBCN, SERPINB1, SERPINB9, SERPINE2, SFRP4, SHC1, SLC25A4, SQSTM1, STAR, STXBP1, THBD, TM7SF2, TRIB2, TUBA1A, TUBA4A, TXN, TXNRD1,
UBR4, UCHL1, VAT1, VSNL1, WASHC4, WDTC1, YWHAZ, ZFAND5, ZFP36, ZNF185, ZW10

Down-regulated or lower (105):
FXYD3 TSPAN4 SLC5A6 PDLIM2 COL4A1 CDC45 KRT5 SCGB1D2 MYO5C MAGEA3 TPM1 ANXA1 COL4A2 APOD CDC25A HLA-DPA1 USP34 SORBS2 MRPL19 ZNF512B IL27RA HLA-DQB1 GSAP CASD1 TF
HPGD CCDC86 SLC35F2 HMG20B LGALS3BP PAK1IP1 SLC26A2 TNFAIP2 IRAK3 GPR171 MAGEA6 HSPB1 COL6A2 POLE2 TLE5 GUCY1B1 KRT17 CST1 HLA-DQA1 RAD51AP1 MOK TLE2 POSTN CD59 UTP14A
IGF2BP3 LTF CFD RBP4 JADE2 TNS3 TIPIN CCND2 DPH2 MCM10 PPARG MECOM ABAT PTPRN2 CAVIN1 IFITM3 PLAT ZNF91 FABP5 CHEK1 FXYD5 CCL20 SERPINA1 RBPMS SLC1A3
SNX10 CENPN CXCL14 FHL1 TAF9 AZGP1 SLC19A1 RAD51 MCM2 PSMB8 HLA-DMA BCHE ATF1 KRT18 GUCY1A1 PCLAF PYCR1 SORBS3 ANGPT1 MAGEA12 SLC2A10 SPARC MYOF APOBEC3B CCNA2
CRIM1 NAAA IFRD2 IFITM2 MPPED2
